# CPC006 NCIH596 6H-BRD-K17140735-11.1

Organism: Homo sapiens
Source: Enrichr library LINCS L1000 Chem Pert
Set type: genes differentially expressed after treatment with a drug or compound
Resource: https://clue.io/

Up-regulated or higher (109):
- ZNF646 (zinc finger protein 646)
- EMC7 (ER membrane protein complex subunit 7)
- TGFB2 (transforming growth factor beta 2)
- JPT2 (Jupiter microtubule associated homolog 2)
- CMC2 (C-X9-C motif containing 2)
- TRIM13 (tripartite motif containing 13)
- CLDN18 (claudin 18)
- LAP3 (leucine aminopeptidase 3)
- ALX3 (ALX homeobox 3)
- CPD (carboxypeptidase D)
- AHNAK (AHNAK nucleoprotein)
- PHC1 (polyhomeotic homolog 1)
- SMAD3 (SMAD family member 3)
- KIF5C (kinesin family member 5C)
- GNL3L (G protein nucleolar 3 like)
- NOS3 (nitric oxide synthase 3)
- CDC25B (cell division cycle 25B)
- PRPF4 (pre-mRNA splicing tri-snRNP complex factor PRPF4)
- EID1 (EP300 interacting inhibitor of differentiation 1)
- DICER1 (dicer 1, ribonuclease III)
- BCR (BCR activator of RhoGEF and GTPase)
- GLRX (glutaredoxin)
- ARHGAP28 (Rho GTPase activating protein 28)
- NR0B1 (nuclear receptor subfamily 0 group B member 1)
- ATP6V0E1 (ATPase H+ transporting V0 subunit e1)
- KNL1 (kinetochore scaffold 1)
- ABCA6 (ATP binding cassette subfamily A member 6)
- AQP1 (aquaporin 1 (Colton blood group))
- COL1A1 (collagen type I alpha 1 chain)
- LSM14A (LSM14A mRNA processing body assembly factor)
- PHKB (phosphorylase kinase regulatory subunit beta)
- UTP14A (UTP14A small subunit processome component)
- HLF (HLF transcription factor, PAR bZIP family member)
- NQO2 (N-ribosyldihydronicotinamide:quinone dehydrogenase 2)
- FZD3 (frizzled class receptor 3)
- AKR1B1 (aldo-keto reductase family 1 member B)
- ATP2C1 (ATPase secretory pathway Ca2+ transporting 1)
- GPC4 (glypican 4)
- RFPL2 (ret finger protein like 2)
- ARL6IP1 (ARL6 interacting reticulophagy regulator 1)
- HOXA1 (homeobox A1)
- NPAS1 (neuronal PAS domain protein 1)
- ITM2B (integral membrane protein 2B)
- ATXN10 (ataxin 10)
- ATP2B1 (ATPase plasma membrane Ca2+ transporting 1)
- HEBP1 (heme binding protein 1)
- H4C4 (H4 clustered histone 4)
- INF2 (inverted formin 2)
- CD47 (CD47 molecule)
- GINS3 (GINS complex subunit 3)
- IGFALS (insulin like growth factor binding protein acid labile subunit)
- UBQLN2 (ubiquilin 2)
- TCERG1 (transcription elongation regulator 1)
- CEP76 (centrosomal protein 76)
- LIMCH1 (LIM and calponin homology domains 1)
- ST6GALNAC2 (ST6 N-acetylgalactosaminide alpha-2,6-sialyltransferase 2)
- LRPAP1 (LDL receptor related protein associated protein 1)
- GZMA (granzyme A)
- HERC6 (HECT and RLD domain containing E3 ubiquitin protein ligase family member 6)
- GLO1 (glyoxalase I)
- ZNF768 (zinc finger protein 768)
- PPP1CA (protein phosphatase 1 catalytic subunit alpha)
- CARMIL1 (capping protein regulator and myosin 1 linker 1)
- LPAR2 (lysophosphatidic acid receptor 2)
- BRS3 (bombesin receptor subtype 3)
- PLA2G2E (phospholipase A2 group IIE)
- DERA (deoxyribose-phosphate aldolase)
- SNX6 (sorting nexin 6)
- HNRNPAB (heterogeneous nuclear ribonucleoprotein A/B)
- C5 (complement C5)
- SH3BP5 (SH3 domain binding protein 5)
- FOXO3 (forkhead box O3)
- FSCN1 (fascin actin-bundling protein 1)
- CTRB2 (chymotrypsinogen B2)
- EDA (ectodysplasin A)
- CLDN7 (claudin 7)
- DNAI2 (dynein axonemal intermediate chain 2)
- CCHCR1 (coiled-coil alpha-helical rod protein 1)
- ATP5F1D (ATP synthase F1 subunit delta)
- IGF2R (insulin like growth factor 2 receptor)
- NR0B2 (nuclear receptor subfamily 0 group B member 2)
- CAPZA2 (capping actin protein of muscle Z-line subunit alpha 2)
- BNIP3 (BCL2 interacting protein 3)
- NPC1 (NPC intracellular cholesterol transporter 1)
- BAP1 (BRCA1 associated deubiquitinase 1)
- OGT (O-linked N-acetylglucosamine (GlcNAc) transferase)
- FBXL12 (F-box and leucine rich repeat protein 12)
- KLHL27 (kelch like family member 27)
- ATP11A (ATPase phospholipid transporting 11A)
- ZKSCAN5 (zinc finger with KRAB and SCAN domains 5)
- NR3C1 (nuclear receptor subfamily 3 group C member 1)
- LHX2 (LIM homeobox 2)
- ITGB1 (integrin subunit beta 1)
- DTNA (dystrobrevin alpha)
- ABCA5 (ATP binding cassette subfamily A member 5)
- LST1 (leukocyte specific transcript 1)
- KDELR2 (KDEL endoplasmic reticulum protein retention receptor 2)
- LOC644450
- HNF4G (hepatocyte nuclear factor 4 gamma)
- CMAS (cytidine monophosphate N-acetylneuraminic acid synthetase)
- NPRL3 (NPR3 like, GATOR1 complex subunit)
- HLTF (helicase like transcription factor)
- IL27RA (interleukin 27 receptor subunit alpha)
- HAVCR1 (hepatitis A virus cellular receptor 1)
- ZNF148 (zinc finger protein 148)
- CCDC25 (coiled-coil domain containing 25)
- ASXL2 (ASXL transcriptional regulator 2)
- UTP25 (UTP25 small subunit processome component)
- ADA (adenosine deaminase)

Down-regulated or lower (62):
ABCC8, ACAA2, ACOT7, ADAM17, ADGRB3, ADGRE5, AHCYL2, AOAH, API5, ASGR2, ASS1, ATP5MG, ATP9A, BCAT2, BRCA2, CAPNS1, CASK, CD27, CD55, CDC27, CNOT6, CNTLN, COL4A3, COPE, COPZ1,
COX7A2, COX7B, CRCT1, CRIPT, CSGALNACT2, DAXX, DDX19A, DDX27, DHRS7B, DRAM1, EAF2, ELAVL1, ERG, FBXO38, GABRR2, ID4, IL1B, KLHL22, LYRM1, MELK, NOC2L, PPIE, RAB27A, RETREG2, RPAP1,
STAT5B, TFDP1, ZNF783, ZNF79, ZNHIT2, ZNHIT3, ZNHIT6, ZPBP, ZSCAN12, ZSCAN16, ZYX, ZZEF1
